# PI4KA.PIK3CA.PIK3CD.PIK3CG.PLK1.PRKDC CPC004 HA1E 6H:BRD-A11678676-001-03-4:10

Organism: Homo sapiens
Source: KEA3, L1000FWD kinase drug targets library
Content: genes that change under drugs that target the kinase (L1000)

Genes (458):
ABAT, ABCA1, ABCA8, ABCG1, ABL1, ACAT2, ADAM28, ADGRG1, ADGRG6, AHNAK2, AKAP9, AKIRIN1, AMPD2, ANGPTL2, ANK3, AOC1, APBB2, APEX1, APOLD1, ARHGAP32, ARHGEF2, ARMCX3, ASPN, ASS1, ATF3,
ATP6V1D, ATP9A, BAG2, BAG6, BCCIP, BEX3, BGN, BMP2, BRD3, BSDC1, CAB39, CAMK2N1, CBR1, CCL5, CCN5, CCNB1IP1, CCND2, CCNG2, CCNI, CD47, CD55, CD58, CD9, CD99, CDC25B,
CDC42EP3, CDC42EP4, CDK14, CDK19, CEACAM1, CEACAM7, CEP57, CFDP1, CHGB, CHL1, CHST2, CIZ1, CKAP4, CKB, CLCA4, CLEC2B, CLU, CNN3, COCH, COL10A1, COL13A1, COL5A2, COPS7A, CRABP2, CRK,
CRYAB, CSNK2A1, CTSC, CTSZ, CX3CR1, CXCL1, CYC1, CYCS, CYP26A1, CYTH1, CYTL1, DACT1, DCK, DDIT4, DDX21, DDX3Y, DDX60, DEFA5, DEFB1, DEPTOR, DESI1, DHCR24, DHCR7, DHRS3, DKK1,
DLK1, DNAJB1, DNAJB6, DSP, DST, DUOX2, DUSP2, DUSP22, DUSP5, DYNLRB1, EDNRB, EGFR, EIF4A1, EIF4G1, EIF5, EIF5A, ELMO1, EPHX2, EREG, EVL, F11R, F2RL1, FABP1, FADS1, FAP,
FGFR2, FGFR3, FGG, FGL2, FKBP11, FKBP14, FKBP1A, FLRT2, FN1, FOLR1, FOSL1, FOSL2, FOXD1, FOXG1, FOXN3, FOXO1, FOXO4, FXYD3, GABRE, GALNT10, GAS6, GAS7, GCHFR, GLIPR1, GLTP,
GLUL, GNG11, GNLY, GOLGA8H, GPC3, GPR37, GPX3, GPX4, GRB10, GSDME, GSTA4, GSTM3, GSTT1, GTF2A2, GULP1, GUSB, GYG1, GZMA, H1-2, HAMP, HBEGF, HBP1, HERPUD1, HES1, HIGD1A,
HLA-DQA1, HMGA1, HMGCS1, HMOX1, HOPX, HOXA5, HOXB7, HS3ST1, HSD17B11, HSPA1A, HSPA4L, HSPB8, IDH3A, IFI27, IFIH1, IFITM1, IGF1R, IGHM, IGKC, IGL, IGSF1, IL11RA, IL1R1, IRS2, ITGA4,
ITGA6, ITGAM, ITM2A, ITM2C, ITPR3, JCHAIN, JUN, KAT6A, KAZN, KCNJ16, KCNK3, KDELR2, KDM7A, KIF1B, KLHDC2, KRT13, KRT19, KRT5, L1CAM, LDB2, LDHB, LDLR, LHX2, LIPG, LRP8,
LRRC59, LSS, LY6D, MAFB, MAGEB2, MAGEH1, MALL, MAP2K5, MAPK1IP1L, MAPKAPK5, MARCKSL1, MARF1, MARS1, MATN2, MCL1, MEIS2, MFAP2, MGAT4B, MGLL, MIR22HG, MMD, MSLN, MSMO1, MTA1, MUC5AC,
MX2, MYO10, MYO1D, N4BP2L1, NAA15, NCAM1, NDUFA6, NDUFAF1, NECAP1, NEFH, NES, NIP7, NKG7, NMI, NOLC1, NPIPA1, NPTX1, NQO1, NR4A1, NR4A2, NR4A3, NRGN, NRN1, NRP1, NSG1,
NT5DC2, NT5E, NTRK2, NUDT15, NXN, OASL, OBSL1, OLFM4, OLR1, OPN3, OPTN, PALLD, PAX8, PCP4, PDE2A, PDE4B, PDSS1, PDXK, PDZK1, PDZK1IP1, PEG3, PELI1, PER2, PHLDA2, PHYH,
PI3, PID1, PIM1, PKD1P1, PLAAT3, PLAT, PLAU, PLBD1, PLPP2, PLS3, PLSCR1, PLSCR4, PNMA2, PNMA8A, POLG2, POLR3G, POP5, POSTN, PPOX, PPP1R3C, PREB, PRKCI, PSMF1, PSPH, PTGDS,
PTGS1, PTP4A1, PTP4A3, PTPRA, PTPRK, PTPRZ1, QPRT, RAB1A, RABGAP1, RALB, RASGRP1, RB1CC1, RBCK1, RBM3, RBP4, RCAN1, REEP1, REG1A, REG3A, RFX5, RGS17, RGS2, RGS5, RHCG, RHOB,
RHOQ, RIGI, RIOX2, RNF167, RNF24, RPS4Y1, RTN2, S100A2, S100A6, S100A8, SAT1, SCARB1, SDCBP, SDF2L1, SDHAF3, SEC22B, SECISBP2L, SERP1, SERPINB2, SFN, SFRP1, SGK1, SIK1, SKIC8, SKP2,
SLC1A1, SLC25A4, SLC26A3, SLC35F2, SLC39A4, SLC52A2, SMAD3, SORD, SOX4, SP110, SPARC, SPCS3, SPEN, SPOCK1, SPON2, SPRR3, SQLE, SRC, SRSF3, SRSF7, SSR3, STAU1, STK17B, STK39, STX1A,
SUB1, SUSD4, SV2B, SWAP70, SYNE3, SYNJ2, SYT17, TAGLN2, TARS1, TATDN2, TCEAL9, TCF3, TEK, TFAP2C, TFPI, TFPI2, TGFB1, TGIF1, THBS2, THY1, TIAM1, TIMM17A, TIPARP, TLE1, TM9SF3,
TMEM140, TNFAIP6, TOB1, TPD52, TPP1, TRPM4, TSC22D2, TSEN2, TSLIG3A, TSPAN15, TSPYL1, TUBB, UBE2G2, USF2, USP9X, UTP14A, VAMP3, VAT1, VCAN, VPS28, WASF2, WDTC1, WFS1, WTAP, XIST,
XYLT1, YPEL1, ZBED2, ZBTB18, ZMAT3, ZMIZ1, ZNF292, ZNF331
